# BRD-A92177080_-666_A375_6.0_h_10.0_um

Organism: Homo sapiens
Source: Harmonizome dataset LINCS L1000 CMAP Signatures of Differentially Expressed Genes for Small Molecules
Set type: small molecule perturbation
Association: gene-small molecule associations by differential expression of gene following small molecule perturbation
Measurement: gene expression by L1000 assay

Increased expression (45):
- 1060P11.3
- ADH1B (alcohol dehydrogenase 1B (class I), beta polypeptide)
- C4BPA (complement component 4 binding protein alpha)
- CADM1 (cell adhesion molecule 1)
- CCL19 (C-C motif chemokine ligand 19)
- COL4A2 (collagen type IV alpha 2 chain)
- CPM (carboxypeptidase M)
- CTH (cystathionine gamma-lyase)
- CXADR (CXADR cell adhesion molecule)
- DDIT4 (DNA damage inducible transcript 4)
- DDX3Y (DEAD-box helicase 3 Y-linked)
- EIF1AY (eukaryotic translation initiation factor 1A Y-linked)
- FABP4 (fatty acid binding protein 4)
- FOLR1 (folate receptor alpha)
- FOS (Fos proto-oncogene, AP-1 transcription factor subunit)
- FOSB (FosB proto-oncogene, AP-1 transcription factor subunit)
- IDE (insulin degrading enzyme)
- IGFBP7 (insulin like growth factor binding protein 7)
- JADE2 (jade family PHD finger 2)
- KDM5D (lysine demethylase 5D)
- KLF9 (KLF transcription factor 9)
- KRT7 (keratin 7)
- KYNU (kynureninase)
- LAPTM4B (lysosomal protein transmembrane 4 beta)
- LPL (lipoprotein lipase)
- MAGEA3 (MAGE family member A3)
- MAOA (monoamine oxidase A)
- MSN (moesin)
- MT1E (metallothionein 1E)
- MT1F (metallothionein 1F)
- MT1M (metallothionein 1M)
- NFKBIA (NFKB inhibitor alpha)
- NR4A2 (nuclear receptor subfamily 4 group A member 2)
- PDK4 (pyruvate dehydrogenase kinase 4)
- PGC (progastricsin)
- RAMP1 (receptor activity modifying protein 1)
- RPS4Y1 (ribosomal protein S4 Y-linked 1)
- SCNN1A (sodium channel epithelial 1 subunit alpha)
- SEL1L3 (SEL1L family member 3)
- SIK1 (salt inducible kinase 1)
- SNX10 (sorting nexin 10)
- SORBS2 (sorbin and SH3 domain containing 2)
- SORD (sorbitol dehydrogenase)
- TFPI (tissue factor pathway inhibitor)
- ZBTB38 (zinc finger and BTB domain containing 38)

Decreased expression (34):
CA12, CA2, CD14, CEMIP, COXFA4L2, CX3CR1, FAP, FCGRT, FPR1, GALNT6, GUSBP3, HMGCS1, HSPA1A, HSPA6, IER3, IER5, IFRD1, IGFBP3, IGHD, KRT14, KRT4, LST1, MAN1A1, NOTCH3, NSG1,
PLK2, PTN, S100A8, S100A9, SERPINB2, SULF1, TKT, WASHC4, XIST
